RGP1
Homo sapiens, CM4AI KOLF21J CRISPRi Gene Perturbation Atlas, Harmonizome

Up-regulated genes (221):
ACER1, ACTL10, ACY3, ADCY3, ADORA3, ALB, ANKRD55, ANO1, ANO10, ARL11, ASB15, ASCL3, AVPI1, B3GNT3, B4GALNT1, BCL2L1, BHLHA9, BPIFC, C10orf90, C1orf105, C1QTNF9, C2orf15, C9orf152, C9orf50, CACNA1S,
CAPN9, CCDC9B, CCL24, CCNI2, CD5, CDK1, CELF3, CER1, CLEC1A, CLIC3, CLIP4, CMTR2, CNTN5, COXFA4L3, CPLX4, CRH, CRHBP, CXCL2, CYB561, CYP2A6, DAGLA, DMBX1, DMRT1, DNAJC1, DNASE1L2,
DPEP2, DROSHA, DUSP8, EDDM3A, EGR3, ERICH6B, EVA1B, F2, F8A2, FAM153A, FAM161B, FCHO1, FGF4, FOXD1, FUT6, GABRR1, GAD1, GALNTL5, GAS2L3, GBP3, GCOM1, GDNF, GIMAP2, GJD2, GP1BB,
GPR139, GPR6, GSC, GSTA1, GTF2H5, H2BW2, HBZ, HCRT, HEATR9, HELT, HLA-DQA1, HRCT1, HRG, HTATSF1, HYCC1, HYOU1, IFIT1B, IL31RA, IL33, INCA1, KCNA1, KCNJ15, KCNMB1, KCNN4, KDELR1,
KL, KLK9, KRT17, LEPR, LHB, LPO, LRIT3, LRRC71, LRRC74B, MASTL, MESP2, METTL21C, MGP, MMP12, MNX1, MSANTD1, MT1G, MTTP, MUC13, MYPN, NATD1, NDUFA8, NKX6-1, NLRP3, NPIPB8,
NPPA, NUTM2A, NWD1, NXPH4, NYAP2, OOSP3, OR10A2, OR1L6, OR2A1, OR2AJ1, OR2L2, OR51B5, ORM2, OTUB2, P2RX6, PCDHB7, PCDHGA3, PEF1, PFDN4, PGC, PGR, PHF24, PHOX2A, PHYHIPL, PLCH2,
POU2AF1, PPP1R14C, PPP1R27, PRPS1, PTBP3, PTGS1, RGS1, RGS4, RTL9, RTP3, RUFY1, SAA1, SCN2B, SDSL, SERTM1, SIM1, SLC10A6, SLC12A3, SLC16A8, SLC22A13, SLC25A31, SLC35F3, SLC36A3, SLC45A4, SLC46A2,
SLC6A12, SLC6A13, SLC9C2, SLITRK1, SMIM45, SMPD1, SNRPC, SOWAHB, SPATA4, SPMAP2, SRM, SSC4D, SSR2, SYTL4, TAF7L, TASP1, TCAF2, TEKT5, TG, THPO, TMEM100, TMEM102, TMEM212, TMEM215, TMPRSS3,
TNFRSF9, TNN, TRIM29, TRIM7, TRIM77, TRMT10C, TSPAN12, TSPO2, TTLL13, UBE2Q2, UROD, USP31, UTP25, VSNL1, WBP2, YTHDF2, ZNF467, ZNF541, ZNF556, ZNF560, ZNF726
